Silenced gene: HEYL
Species: Homo sapiens
Database: CM4AI KOLF21J CRISPRi Gene Perturbation Atlas, Harmonizome

Up-regulated genes (243):
CXCL11, APOBEC3H, CFAP184, ELAPOR2, SHISA3, WFDC6, SEL1L2, ZC3H11D, DIRAS2, FBLN7, GGN, CIB3, TNFRSF17, MAGIX, OLFML1, SPATA20, SPRR2F, ADAM21, IMPG2, OPHN1, EARS2, UGT1A8, TGM3, EYA2, OVCH2,
SLC10A6, SLFN11, APOBEC1, ANKRD66, GRM3, TMEM184A, PLA2G4D, OR2H2, LRG1, SERPINA5, PHGR1, MARCOL, SEC24A, ABCC9, ITGAL, CPZ, NXPH4, CYP26C1, HGFAC, ELOVL3, ABCG5, PIGZ, EBF2, ORC3, CTPS2,
MT4, KCNF1, ZNF610, BOLL, NUTM2B, ATP10B, XCL1, TMEM108, CIROP, CRB1, GPR137B, ADRA1B, ATM, NOTCH2NLR, TXLNG, GLT1D1, GATA4, VWA3A, GSTT4, SLC23A3, KCNK16, RCAN2, EXOC3L1, OR56B2, FXYD3,
CTRC, NTN5, AP5Z1, TEX38, MRLN, SLC5A2, LEP, PAK1, MYO19, CLEC20A, ZNF143, CD1C, SLC9A7, GPR22, ASH1L, PKD2L1, MLC1, ZNF625, ZCCHC12, CYP26B1, GPR160, EYA3, HSPB6, CIBAR2, TGM5,
HLA-DQA1, ACKR2, DLK1, ZFP57, GNGT2, RAG2, SMPD1, S100G, TAT, CCDC154, PRSS22, ANKRD33, SLC22A14, MARK2, IHO1, OR56A1, PAX6, UCHL5, SLCO2B1, AZU1, PRELP, MOV10L1, INSM1, PPAN, ZDHHC15,
ZNF326, FAM24B, GPC3, NUTM2G, PSORS1C1, RGPD4, IGFL4, ARHGEF18, SLC6A12, HBZ, NAT2, OR1B1, OR2B6, TM4SF19, ACSM1, MEP1A, FBXL8, CDC20B, PPIL3, EDEM3, MAP2K2, KCNE4, KIAA2012, MOB1B, LCLAT1,
BTNL2, SOWAHB, AGXT2, NR1I3, CD300LF, ABCB11, ZBTB37, SCRG1, PABPC1L2A, ARMH2, CNTN6, ITGB7, HMX1, KCNJ15, BCL2A1, IFITM10, ZNF547, FGFBP2, MSX2, PRICKLE2, HBM, ISLR, RSPH14, RPN1, KCNK7,
TLL2, CDKN2A, SAPCD1, FNDC11, GPRC5B, AVPR1A, EFCAB9, MYH13, SUN5, SLC9A8, EIF4G1, ADAM29, VSIR, ADGRE3, SPRR2A, E2F6, CDKN1B, PTTG2, GATA5, TM4SF1, NLRP14, PGR, KRTAP10-2, NT5E, GOLIM4,
LOXL1, TEDC1, MTHFSD, RNF39, HAL, SFTPD, SRL, TUBA4B, GPR157, BCKDHA, C4BPB, SLC28A2, HSF4, POTEF, RDH8, TBX15, TACSTD2, DRD5, ANKRD28, CPB2, TFPI, ICAM2, IGFL2, CFDP1, PRH2,
ACTL8, INSRR, INSL6, PCDHGB6, TPM4, CD7, S100B, RBMS2, SFTA2, OR2A7, C1orf146, ZNF726, RGS22, GINS3, MAIP1, WEE2, ANKRD63, CEP295NL
